Organism: Homo sapiens
Source: Harmonizome dataset LINCS L1000 CMAP CRISPR Knockout Consensus Signatures
Set type: gene perturbation
Association: gene-gene associations by differential expression of gene A following perturbation of gene B
Measurement: gene expression by L1000 assay

Increased expression (248):
PCNA, RAI14, NVL, PIN1, TNC, SPARC, CXCL8, GREM1, STK10, OXA1L, BAMBI, CXCL5, RPS4Y1, DMTF1, RGS10, GRB7, DEGS1, FHL1, TFPI2, NUSAP1, NQO2, GPX4, GPX1, BCL2A1, MAL,
TRIB2, PRPS1, DHFR, GALNT14, ALDH3A1, RELN, RFNG, RARRES1, DDR2, NPIPB3, AHNAK2, TOX3, SLC4A4, MUC5B, CAMK2N1, NOP56, AP1S1, GUSBP3, KRT7, EPRS1, MCAM, NEBL, SNCA, TMEM47, RGS1,
BPHL, ENO2, GMDS, RPS14P3, LIMCH1, S100B, ASPN, ATP5MC2, SPOCK2, C1QTNF3, NHP2, PCLAF, SNHG32, MTA1, KCNN2, PRDX2, TCIM, SCD, RNF167, PTGES, UCHL1, CYP1B1, DUT, TUBB2A, MPHOSPH8,
IFRD2, AKAP12, MFAP5, TSPAN1, NRN1, OLFM1, TIMP3, HIGD2A, THBS1, GINS1, SLC25A6, ACTA2, SLC27A5, RPL10, COL7A1, SELL, F2R, NME1, LITAF, HMG20B, F5, CXADR, IL1RN, COMP, CYP24A1,
KMO, CDH2, CSTA, LOXL2, CXCL1, CYP4F3, HLA-DQA1, ACKR3, POLR2J, RGCC, PLCB4, INHBA, CEP15, PITPNC1, DHRS3, F3, NOX4, LTB, NME4, CALD1, LPCAT1, BIRC5, AEBP1, TMEM230, PPP1R1A,
TSEN2, FKBP11, SLC6A1, CSAD, VCAN, CROCCP2, IDH3B, ADH1B, NKX3-1, MAP1B, SALL1, CHST1, LRRN3, PTGS2, BAX, IVNS1ABP, INSM1, TBX2, FIS1, NDUFB7, DIPK1A, TP53TG1, STATH, DDX39A, NSUN5P1,
TRPM4, AMACR, SLC44A4, LSM7, CYB5A, OPHN1, POLR2E, NDUFA7, KCNS3, AQP9, C1QBP, STOM, CDK14, GARRE1, NQO1, LYRM4, PCK1, EPB41L3, SNRPB, SRSF6, NPDC1, MMP9, COG7, GTF2H3, KCNJ15,
RPS9, AHCY, NSUN5, GSTZ1, ATP6V1F, MLPH, CCNB1, DMBT1, PDCD5, POLE3, VCAM1, SULF1, IMPDH2, SERPINF1, PRKAR2B, MYRIP, KDM5D, TNFAIP6, CDC42SE1, EIF4B, PLOD2, MFNG, ZNHIT1, RPS6KA1, RNF125,
TCF7, GAPDH, IGSF6, AGTR1, CSNK1G2, BPIFA1, OCRL, PDE4DIP, LSM4, CYB561, SUGCT, RLN2, ITGB8, DCTPP1, HNRNPH1, DDX42, ITPKB, STEAP1, POLR2C, CDH6, CLNS1A, SERPINB6, RBM3, GUK1, RSRP1,
SIVA1, SDHAF3, TOMM20, RAB31, ATP8B1, SLC23A2, SCNN1A, PIPOX, SKIC8, DMAC2L, KIF23, LOX, TMED9, ASS1, FOXE1, YEATS4, LTBP2, EDF1, PDE4B, SLC6A8, ROBO1, RHOBTB1, MMP10

Decreased expression (249):
DLK1, F13A1, DHRS2, SELENOP, SLC30A1, MAGEA3, RHOBTB3, DNAJA3, SIRT3, TMEM158, PRSS3, SLC38A1, NIBAN1, SPINK1, EIF5, SLC25A24, XPNPEP1, TNNT1, CA2, TENT5A, BST2, CDC20, ACTC1, FAM3C, APOA1,
YES1, GSTA1, LRRC17, NOTCH2, ZNF185, FZD6, TM4SF1, ABHD3, HPGD, ALB, ITGA6, TXNDC9, GATA6, SOCS1, CLU, KRAS, TNNC1, PDGFRA, GALNT3, LAMP1, TMED5, GATM, CDC50A, TTR, PPP1R3C,
MELK, APOB, TPBG, HMGCS2, TMEM131, CKM, MYB, RNASE1, SLC2A5, CASP10, NIT1, OLFM4, PPP2CB, STC2, CD38, DUSP5, RND3, PNMA1, SNTB1, FGFR1, MT1G, CHPT1, ZFP36, CTSG, DENND1B,
AGT, LGALS13, TFPI, CD40, HOXB7, BTG2, WASHC4, P2RX1, PLPP3, ABAT, KLK11, PODXL, RNF38, EGR3, LY75, HMOX1, MMP2, FBXO21, HEPH, C1QA, ELANE, LAPTM4B, PITX3, CLIC5, ESR1,
XIC, CCNC, RRAGC, MOSPD1, GNS, SCPEP1, HMGN3, DNMBP, UNC45A, TTN, MYBPC1, ZMPSTE24, CYB5R1, LCP1, RNF115, PLIN2, HNMT, HS2ST1, APOD, TSPAN5, CFD, TIMP1, SPRR2B, QSOX1, TCF7L2,
PRSS1, PPP2R5E, MAGEA12, AIM2, PHACTR2, LY96, CCNG2, IFI30, WT1, PCP4, PDGFC, BRD4, HSD17B2, GNA11, PLXNA2, ARG2, GPD1L, GLIPR1, GPC3, SEL1L, MT1F, PDE2A, NBPF10, ADD3, KRT15,
C1QB, ACSL5, HIC2, EGR1, FGFR2, MALL, MAGEA4, ARHGEF3, RTN4, MYL1, ATP6V1D, VTCN1, APOC3, DUSP6, NCOA1, GLS, SLN, RNF6, NAV3, SUCO, PLAGL1, SLC26A3, H2BC5, SCGB1D2, CTSA,
PSMD14, PRSS8, CTDSP2, MIR22HG, FUT8, DPYSL3, COL3A1, SC5D, CXCL11, LEPROT, INSR, COL6A1, MBOAT2, ARFGEF2, PITX2, SOS2, MET, CELA3A, DHRS7, ARMCX3, MT1E, KRT1, MT1H, HEXB, APOH,
PTP4A3, CD55, CHAC1, MXI1, MEIS2, NPTN, RNF11, ANK2, MAN2A1, MYOF, NEDD4, CTSB, LGALS4, TXNRD1, AZU1, MTCL1, INPP5A, NFYC, KLHL41, TMEM70, PROM1, ETS2, WEE1, FZD7, UGDH,
AKAP7, VEGFC, CELA3B, RNF103, CTRB2, ETNK1, MYBPC2, SERPINI2, REEP1, KIF5B, AHCYL1, FNDC3A, EIF5B, MGAT2, TPD52L1, PMAIP1, OLFML3, MYL2, UCP2, SLC7A8, MAPK6, C2CD5, PDP1, ERLIN1

Gene list: GP5
glycoprotein V (platelet). Human platelet glycoprotein V (GP5) is a part of the Ib-V-IX system of surface glycoproteins that constitute the receptor for von Willebrand factor (VWF; MIM 613160) and mediate the adhesion of platelets to injured vascular surfaces in the arterial circulation, a critical initiating event in hemostasis. The main portion of the receptor is a heterodimer composed of 2 polypeptide chains, an alpha chain (GP1BA; MIM 606672) and a beta chain (GP1BB; MIM 138720), that are linked by disulfide bonds. The complete receptor complex includes noncovalent association of the alpha and beta subunits with platelet glycoprotein IX (GP9; MIM 173515) and GP5. Mutations in GP1BA, GP1BB, and GP9 have been shown to cause Bernard-Soulier syndrome (MIM 231200), a bleeding disorder (review by Lopez et al., 1998 [PubMed 9616133]).[supplied by OMIM, Nov 2010] (NCBI Entrez Gene Database, 2814)
Link: https://ncbi.nlm.nih.gov/gene/2814
